# CPC012 A375 6H-BRD-K51791390-10.0

Organism: Homo sapiens
Source: Enrichr library LINCS L1000 Chem Pert
Set type: genes differentially expressed after treatment with a drug or compound
Resource: https://clue.io/

Up-regulated or higher (26):
ADH5, AFF1, AKAP13, APMAP, APOE, ATF1, CAPRIN1, CARMIL1, CDC14B, CDKN2D, CEP76, DICER1, DVL1, ENPP1, ERG, GULP1, HAVCR1, HNRNPH3, IGHM, IL27RA, JMJD7, PPP1R14B, PTK2B, RAC2, TRAPPC3,
ZNF148

Down-regulated or lower (15):
- ADRA1A (adrenoceptor alpha 1A)
- GLP1R (glucagon like peptide 1 receptor)
- HLA-DMA (major histocompatibility complex, class II, DM alpha)
- CETP (cholesteryl ester transfer protein)
- LPGAT1 (lysophosphatidylglycerol acyltransferase 1)
- APOC4 (apolipoprotein C4)
- ASGR2 (asialoglycoprotein receptor 2)
- PPP1R17 (protein phosphatase 1 regulatory subunit 17)
- HBB (hemoglobin subunit beta)
- BTF3P11 (basic transcription factor 3 pseudogene 11)
- ETHE1 (ETHE1 persulfide dioxygenase)
- PCM1 (pericentriolar material 1)
- HAX1 (HCLS1 associated protein X-1)
- DERA (deoxyribose-phosphate aldolase)
- IFNA2 (interferon alpha 2)
